Organism: Homo sapiens
Source: Enrichr library LINCS L1000 Chem Pert
Set type: genes differentially expressed after treatment with a drug or compound
Resource: https://clue.io/

Up-regulated or higher (56):
ALDH7A1, AP2B1, APEH, ARHGAP12, ASL, ASPN, ATXN2L, C6orf62, CCND2, CD320, CNOT8, COPE, CXCR4, CYP2E1, CYP3A43, DYRK1A, FPGS, HSPA13, IGF1R, IGLV6-57, ITGA4, ITGB3, KCNF1, KCNK7, KLHL9,
KPNA6, LDLRAP1, LIMCH1, LOC100499177, MBD2, MOG, MPP3, MSX1, NQO2, OR10J1, P2RY13, PSG1, PSG3, RNF34, SPEN, XK, ZNF783, ZNF787, ZNF79, ZNF821, ZNHIT2, ZNHIT3, ZNHIT6, ZSCAN12, ZSCAN16,
ZWILCH, ZWINT, ZXDB, ZXDC, ZYX, ZZEF1

Down-regulated or lower (22):
CACFD1, ATF4, ADM, PLSCR1, DSCR4, APC2, NALF2, NOSIP, DSG2, CYP2A7, CLEC4A, SZRD1, DNASE1L1, FBXW10B, ICA1, AHNAK, ADD3, LMO4, TIPARP, NSUN6, PRDX6, AAGAB

Gene list: CPC001 HA1E 6H-levcromakalim-10.0
